# Soluble Guanylyl Cyclase Vcap GSE114738 1

Organism: Homo sapiens
Source: Enrichr library RNAseq Automatic GEO Signatures Human
Set type: genes differentially expressed between conditions of a GEO RNA-seq study

Up-regulated or higher (250):
AAK1, ACP3, ADAMTS3, ADNP, AFDN, AFF1, AFF4, AGO2, AHNAK, AKAP11, AKAP13, ALMS1, ANKRD50, AP000769.1, AR, ARFGEF3, ARG2, ARHGAP29, ARHGAP32, ARHGEF12, ARHGEF26, ARID1A, ARID1B, ARID2, ARID5B,
ARL5B, ASAP1, ASXL2, ATF7IP, ATG2B, ATRX, ATXN2, B3GALT5, BEND4, BICD1, BIRC6, BLTP1, BMPR2, BOD1L1, BPTF, CACNA1D, CACNA2D1, CDK12, CENPF, CHD2, CHD6, CNOT6L, COBLL1, CPEB4, CREBBP,
CRYBG1, DICER1, DIP2B, DMXL1, DMXL2, DSC2, DSEL, DST, EEA1, EIF2AK2, EIF4EBP2, ELK4, EML6, EP300, EYA3, F5, FARP1, FAT1, FOXP1, FRAS1, FRK, FRYL, GASK1B, GATAD2B, GCC2,
GFPT1, GOLGA4, GOLGB1, GUCY1A1, HECTD4, HELZ, HERC1, HNRNPA2B1, HNRNPA3, INO80D, IQSEC1, IRS2, ITM2A, ITPR1, KALRN, KCNH8, KHDRBS3, KIAA1217, KIAA1328, KIF21A, KMT2A, KMT2C, KMT2D, LATS1, LCOR,
LENG8, LNPEP, LPP, LRRC37A4P, MACF1, MAP2, MDN1, MED14, MIA3, MID1, MINDY2, MKI67, MOB1B, MON2, MT-CO1, MT-CO2, MT-ND1, MT-ND2, MT-ND5, MTCL2, MTRNR2L1, MTRNR2L10, MTRNR2L12, MTRNR2L6, MTRNR2L8,
MYCBP2, N4BP2, NBEA, NBPF20, NCOA2, NCOA6, NCOR1, NF1, NFAT5, NFIB, NHLRC2, NIN, NPEPPS, NR2C2, NRCAM, NRP1, NSD1, NUCB2, ONECUT2, OPRK1, PAK2, PCLO, PCNT, PDLIM5, PDZD8,
PEG10, PHIP, PIK3C2A, PIKFYVE, PLCB4, PLEKHH1, POGZ, POU2F1, PPIG, PPM1E, PRKCA, PRKDC, PROSER1, PRRC2C, PRUNE2, PTP4A1, PURA, RAB3B, RANBP2, RAPH1, RASAL2, RBBP6, RBM25, RBM28, RBM47,
RERE, RFX6, RFX7, RIMBP2, RIMOC1, RNF152, RNF213, RPRD2, RPS6KA3, SAMD4A, SAMD5, SEC62, SESN3, SETD2, SFT2D2, SI, SLC12A2, SLC30A4, SLC36A4, SLC45A3, SLC5A3, SLCO5A1, SMG1, SMG1P3, SPEN,
SPOCK1, SRGAP3, SRRM1, SRRM2, SSH2, SSPOP, STEAP2, SYNE2, SZT2, TACC1, TAF15, TAOK1, TBC1D8B, TEAD1, TET3, TICRR, TLK1, TMEFF2, TNC, TNRC6B, TNRC6C, TOP1, TRIO, TRIP11, TWSG1,
UBN2, UBR4, UNC80, USF3, USP14, USP24, USP34, UTRN, VCPIP1, VPS13B, VPS13C, VPS13D, WDFY3, YLPM1, ZBTB20, ZC3H13, ZFHX3, ZFHX4, ZNF264, ZNF326, ZNF460, ZNF462, ZNF507, ZNF652, ZNF704

Down-regulated or lower (250):
ABHD12, ACKR3, ADGRL3, AKR1A1, ALDH1A3, ALDOA, ALDOC, AMFR, ANXA2, ANXA5, AOX1, APH1A, ARL6IP4, ATF4, ATP5F1A, ATP5F1B, ATP5PD, ATP6V0B, BAD, BNIP3, CA11, CA12, CBR1, CCDC85B, CCT3,
CCT4, CCT7, CCT8, CD99, CHCHD2, CLDN3, CNBP, COMTD1, COX5B, CRABP2, CTSF, CTSH, CYC1, DAD1, DDIT4, DDT, ECHS1, EEF1A1, EEF1B2, EEF1D, EEF1G, EGLN3, EIF3D, EIF3K, EIF4B,
EIF4EBP1, ENO1, ERI3, FAM162A, FAM174B, FIBP, FKBP4, GAMT, GAPDH, GPX4, GTF3A, H1-10, H1-2, H1-3, H2AC11, H2AC6, H2BC13, H2BC5, H2BC8, H3C1, H3C10, H3C14, H3C15, H3C7, H4C1,
H4C15, H4C3, HES4, HINT1, HLA-A, HLA-B, HLA-DMB, HSD17B6, ID4, IDH2, IGFBP3, IRX3, JPT1, JSRP1, KIAA2013, KISS1R, KLK2, KLK3, LDHA, LDHB, LITAF, LRRC26, LRRC75A, LSM4, MESP1,
METRN, MIF, MKNK2, MRPS26, MYC, MYL12B, MYL6, MZT2B, NBEAL1, NDUFA13, NDUFB11, NENF, NHSL1, NIPSNAP1, NME1, NME2, NME4, NR2F6, NRIP3, NRN1, NUS1P1, OAZ1, OAZ2, ODC1, P4HA1,
PARK7, PDK1, PEBP1, PERP, PFKFB3, PFKFB4, PFKP, PFN1, PGAM1, PGK1, PHB1, PHB2, PIH1D1, PKM, PLAT, PLLP, PLOD2, POLR2I, PPP1R3C, PRAC1, PRAME, PRDX4, PREX1, PRIM1, PRMT1,
PRR15L, PRR7, PSMB1, PSMB4, PSMB8, PSMD8, RACK1, RAN, RCAN1, REX1BD, RHOB, RHOC, RIMBP3C, RP1-34B20.21, RPL10A, RPL11, RPL12, RPL13, RPL13A, RPL18, RPL18A, RPL19, RPL23A, RPL24, RPL27,
RPL27A, RPL29, RPL30, RPL32, RPL35, RPL36, RPL37A, RPL4, RPL6, RPL7A, RPLP0, RPLP2, RPN1, RPS10, RPS11, RPS12, RPS14, RPS17, RPS18, RPS19, RPS20, RPS27A, RPS2P5, RPS4X, RPS5,
RPS6, RPS7, RPS8, RPSA, SAMD11, SCUBE2, SDC4, SELENOH, SELENOW, SLC16A10, SLC16A3, SNHG32, SNRPD2, SNRPN, SNU13, SPAG4, SPINT2, SRI, SSBP4, ST3GAL1, SUMF2, TBCB, TGM4, TM4SF1, TM7SF2,
TMED2, TMEM45B, TMEM9, TMSB10, TNFSF15, TNNT1, TPI1, TRGC2, TRMT112, TSPAN4, TXNIP, TXNL4A, UBA52, UBC, UBE2E1, UBE2E2, UBE2L6, UBE2S, UNC93B1, UQCR11, VEGFA, VPS51, VWA1, WRNIP1, XTBD1

Study: GSE114738
